Set: Thiamet G
Species: Homo sapiens
Database: Enrichr library Proteomics Drug Atlas 2023
Set type: proteins whose abundance changes after treatment with a compound
Resource: https://www.nature.com/articles/s41587-022-01539-0

Up-regulated or higher (147):
- ADCK1 (aarF domain containing kinase 1)
- ADCY10 (adenylate cyclase 10)
- ADCY9 (adenylate cyclase 9)
- ADPRH (ADP-ribosylarginine hydrolase)
- AEN (apoptosis enhancing nuclease)
- AFG1L (AFG1 like ATPase)
- ANKRD10 (ankyrin repeat domain 10)
- ANXA6 (annexin A6)
- APBB1 (amyloid beta precursor protein binding family B member 1)
- ARFIP1 (ARF interacting protein 1)
- ARHGEF39 (Rho guanine nucleotide exchange factor 39)
- ATAD5 (ATPase family AAA domain containing 5)
- AZGP1 (alpha-2-glycoprotein 1, zinc-binding)
- B2M (beta-2-microglobulin)
- B3GNT3 (UDP-GlcNAc:betaGal beta-1,3-N-acetylglucosaminyltransferase 3)
- BAHCC1 (BAH domain and coiled-coil containing 1)
- CACHD1 (cache domain containing 1)
- CCDC138 (coiled-coil domain containing 138)
- CDON (cell adhesion associated, oncogene regulated)
- CEBPA (CCAAT enhancer binding protein alpha)
- CEP128 (centrosomal protein 128)
- CFL1 (cofilin 1)
- CHSY3 (chondroitin sulfate synthase 3)
- CNTLN (centlein)
- CRYBG1 (crystallin beta-gamma domain containing 1)
- CSNK1G1 (casein kinase 1 gamma 1)
- DCHS1 (dachsous cadherin-related 1)
- DCLRE1C (DNA cross-link repair 1C)
- DEDD (death effector domain containing)
- DMD (dystrophin)
- DSC2 (desmocollin 2)
- DUSP6 (dual specificity phosphatase 6)
- E2F8 (E2F transcription factor 8)
- EED (embryonic ectoderm development)
- EEF1A1 (eukaryotic translation elongation factor 1 alpha 1)
- EGR1 (early growth response 1)
- ELK1 (ETS transcription factor ELK1)
- ENC1 (ectodermal-neural cortex 1)
- FAM171A2 (family with sequence similarity 171 member A2)
- FANCC (FA complementation group C)
- FAT4 (FAT atypical cadherin 4)
- FBXL3 (F-box and leucine rich repeat protein 3)
- FGG (fibrinogen gamma chain)
- FZD3 (frizzled class receptor 3)
- GATA6 (GATA binding protein 6)
- GM2A (ganglioside GM2 activator)
- GPN2 (GPN-loop GTPase 2)
- GRB7 (growth factor receptor bound protein 7)
- GREB1L (GREB1 like retinoic acid receptor coactivator)
- HAUS7 (HAUS augmin like complex subunit 7)
- HIVEP2 (HIVEP zinc finger 2)
- HMBOX1 (homeobox containing 1)
- HMGCR (3-hydroxy-3-methylglutaryl-CoA reductase)
- IFIH1 (interferon induced with helicase C domain 1)
- IQCE (IQ motif containing E)
- ISCA2 (iron-sulfur cluster assembly 2)
- ITGB3BP (integrin subunit beta 3 binding protein)
- KIAA0586 (KIAA0586)
- KLHL13 (kelch like family member 13)
- KMT2B (lysine methyltransferase 2B)
- KSR2 (kinase suppressor of ras 2)
- LGALSL (galectin like)
- LRIG3 (leucine rich repeats and immunoglobulin like domains 3)
- LRP1 (LDL receptor related protein 1)
- MAFK (MAF bZIP transcription factor K)
- MAP3K6 (mitogen-activated protein kinase kinase kinase 6)
- MBP (myelin basic protein)
- MTUS2 (microtubule associated scaffold protein 2)
- NCOA1 (nuclear receptor coactivator 1)
- NOP10 (NOP10 ribonucleoprotein)
- NPNT (nephronectin)
- NRP1 (neuropilin 1)
- ODC1 (ornithine decarboxylase 1)
- OGA (O-GlcNAcase)
- PBX3 (PBX homeobox 3)
- PFN2 (profilin 2)
- PIK3C2B (phosphatidylinositol-4-phosphate 3-kinase catalytic subunit type 2 beta)
- PIP (prolactin induced protein)
- PKMYT1 (protein kinase, membrane associated tyrosine/threonine 1)
- PPIL2 (peptidylprolyl isomerase like 2)
- PPP2R3A (protein phosphatase 2 regulatory subunit B''alpha)
- PPP3CB (protein phosphatase 3 catalytic subunit beta)
- PRKRIP1 (PRKR interacting protein 1)
- PSMG4 (proteasome assembly chaperone 4)
- PTMA (prothymosin alpha)
- PTPRB (protein tyrosine phosphatase receptor type B)
- RABEP2 (rabaptin, RAB GTPase binding effector protein 2)
- RGN (regucalcin)
- RLIM (ring finger protein, LIM domain interacting)
- RPL10L (ribosomal protein L10 like)
- RPL26 (ribosomal protein L26)
- RPL31 (ribosomal protein L31)
- RPL36AL (ribosomal protein L36a like)
- S100A2 (S100 calcium binding protein A2)
- SAXO6 (stabilizer of axonemal microtubules 6)
- SCD (stearoyl-CoA desaturase)
- SEC14L2 (SEC14 like lipid binding 2)
- SEPTIN4 (septin 4)
- SERPING1 (serpin family G member 1)
- SH2B2 (SH2B adaptor protein 2)
- SH3RF2 (SH3 domain containing ring finger 2)
- SHLD2 (shieldin complex subunit 2)
- SLC26A11 (solute carrier family 26 member 11)
- SLC6A6 (solute carrier family 6 member 6)
- SMTN (smoothelin)
- SNAI1 (snail family transcriptional repressor 1)
- SNAPC2 (small nuclear RNA activating complex polypeptide 2)
- SOX13 (SRY-box transcription factor 13)
- SPRY4 (sprouty RTK signaling antagonist 4)
- SRD5A3 (steroid 5 alpha-reductase 3)
- SSH2 (slingshot protein phosphatase 2)
- SUPT7L (SPT7 like, STAGA complex subunit gamma)
- SYNE1 (spectrin repeat containing nuclear envelope protein 1)
- SYTL4 (synaptotagmin like 4)
- TCHP (trichoplein keratin filament binding)
- TDRD9 (tudor domain containing 9)
- TECPR1 (tectonin beta-propeller repeat containing 1)
- TFAP2C (transcription factor AP-2 gamma)
- TIPIN (TIMELESS interacting protein)
- TLE1 (TLE family member 1, transcriptional corepressor)
- TMEM200A (transmembrane protein 200A)
- TMEM222 (transmembrane protein 222)
- TMEM64 (transmembrane protein 64)
- TRIM11 (tripartite motif containing 11)
- TRIM29 (tripartite motif containing 29)
- TRMT2B (tRNA methyltransferase 2B)
- TSR2 (TSR2 ribosome maturation factor)
- TWSG1 (twisted gastrulation BMP signaling modulator 1)
- VAMP8 (vesicle associated membrane protein 8)
- VHL (von Hippel-Lindau tumor suppressor)
- VWA1 (von Willebrand factor A domain containing 1)
- ZBTB8A (zinc finger and BTB domain containing 8A)
- ZFP37 (ZFP37 zinc finger protein)
- ZFR (zinc finger RNA binding protein)
- ZG16B (zymogen granule protein 16B)
- ZIC2 (Zic family zinc finger 2)
- ZNF100 (zinc finger protein 100)
- ZNF22 (zinc finger protein 22)
- ZNF275 (zinc finger protein 275)
- ZNF296 (zinc finger protein 296)
- ZNF496 (zinc finger protein 496)
- ZNF584 (zinc finger protein 584)
- ZNF593 (zinc finger protein 593)
- ZNF652 (zinc finger protein 652)
- ZNF669 (zinc finger protein 669)
- ZNF780A (zinc finger protein 780A)
- ZNF839 (zinc finger protein 839)

Down-regulated or lower (138):
- ABCC3 (ATP binding cassette subfamily C member 3)
- ABCC5 (ATP binding cassette subfamily C member 5)
- ABHD4 (abhydrolase domain containing 4, N-acyl phospholipase B)
- ADCY7 (adenylate cyclase 7)
- AKR1C2 (aldo-keto reductase family 1 member C2)
- APOB (apolipoprotein B)
- APOE (apolipoprotein E)
- ARID5B (AT-rich interaction domain 5B)
- ATE1 (arginyltransferase 1)
- ATF6B (activating transcription factor 6 beta)
- ATP2C2 (ATPase secretory pathway Ca2+ transporting 2)
- BANF1 (barrier to autointegration nuclear assembly factor 1)
- BBS2 (Bardet-Biedl syndrome 2)
- CBR4 (carbonyl reductase 4)
- CCDC66 (coiled-coil domain containing 66)
- CDC37 (cell division cycle 37, HSP90 cochaperone)
- COA4 (cytochrome c oxidase assembly factor 4 homolog)
- COL11A1 (collagen type XI alpha 1 chain)
- COL14A1 (collagen type XIV alpha 1 chain)
- CUEDC2 (CUE domain containing 2)
- CYP4F11 (cytochrome P450 family 4 subfamily F member 11)
- DNAJB2 (DnaJ heat shock protein family (Hsp40) member B2)
- DSE (dermatan sulfate epimerase)
- ENOX1 (ecto-NOX disulfide-thiol exchanger 1)
- ENPP5 (ectonucleotide pyrophosphatase/phosphodiesterase family member 5)
- EPM2AIP1 (EPM2A interacting protein 1)
- ERH (ERH mRNA splicing and mitosis factor)
- F13A1 (coagulation factor XIII A chain)
- FHIT (fragile histidine triad diadenosine triphosphatase)
- GNAZ (G protein subunit alpha z)
- GNPTG (N-acetylglucosamine-1-phosphate transferase subunit gamma)
- HBA1 (hemoglobin subunit alpha 1)
- HEMK2 (HemK methyltransferase 2, ETF1 glutamine and histone H4 lysine)
- HINFP (histone H4 transcription factor)
- HINT2 (histidine triad nucleotide binding protein 2)
- HMCN1 (hemicentin 1)
- HMGN4 (high mobility group nucleosomal binding domain 4)
- HMOX1 (heme oxygenase 1)
- IFT27 (intraflagellar transport 27)
- IFT70A (intraflagellar transport 70A)
- ITPRIPL2 (ITPRIP like 2)
- JUN (Jun proto-oncogene, AP-1 transcription factor subunit)
- KCNAB1 (potassium voltage-gated channel subfamily A regulatory beta subunit 1)
- KLHDC2 (kelch domain containing 2)
- KLHL22 (kelch like family member 22)
- LMLN (leishmanolysin like peptidase)
- LRP10 (LDL receptor related protein 10)
- LRRC46 (leucine rich repeat containing 46)
- MBLAC2 (metallo-beta-lactamase domain containing 2)
- MED28 (mediator complex subunit 28)
- MED30 (mediator complex subunit 30)
- MED8 (mediator complex subunit 8)
- MISP3 (MISP family member 3)
- MLYCD (malonyl-CoA decarboxylase)
- MPHOSPH9 (M-phase phosphoprotein 9)
- MTIF3 (mitochondrial translational initiation factor 3)
- MTRES1 (mitochondrial transcription rescue factor 1)
- MUC16 (mucin 16, cell surface associated)
- MUTYH (mutY DNA glycosylase)
- MYL3 (myosin light chain 3)
- NAIF1 (nuclear apoptosis inducing factor 1)
- NCBP2AS2 (NCBP2 antisense 2 (head to head))
- NCOA4 (nuclear receptor coactivator 4)
- NDEL1 (nudE neurodevelopment protein 1 like 1)
- NIN (ninein)
- NKD2 (NKD inhibitor of Wnt signaling pathway 2)
- NPDC1 (neural proliferation, differentiation and control 1)
- NR1H2 (nuclear receptor subfamily 1 group H member 2)
- NRBP2 (nuclear receptor binding protein 2)
- OGT (O-linked N-acetylglucosamine (GlcNAc) transferase)
- OSGIN1 (oxidative stress induced growth inhibitor 1)
- PAAF1 (proteasomal ATPase associated factor 1)
- PAH (phenylalanine hydroxylase)
- PCYOX1L (prenylcysteine oxidase 1 like)
- PEMT (phosphatidylethanolamine N-methyltransferase)
- PIM1 (Pim-1 proto-oncogene, serine/threonine kinase)
- PLEKHB2 (pleckstrin homology domain containing B2)
- PMF1 (polyamine modulated factor 1)
- PNPO (pyridoxamine 5'-phosphate oxidase)
- POMP (proteasome maturation protein)
- PPP2R5B (protein phosphatase 2 regulatory subunit B'beta)
- PPT2 (palmitoyl-protein thioesterase 2)
- PSMC1 (proteasome 26S subunit, ATPase 1)
- PXMP4 (peroxisomal membrane protein 4)
- RAD51D (RAD51 paralog D)
- REEP1 (receptor accessory protein 1)
- RFNG (RFNG O-fucosylpeptide 3-beta-N-acetylglucosaminyltransferase)
- RFX5 (regulatory factor X5)
- RHBDD1 (rhomboid domain containing 1)
- S100A6 (S100 calcium binding protein A6)
- SAMD12 (sterile alpha motif domain containing 12)
- SAYSD1 (SAYSVFN motif domain containing 1)
- SDR39U1 (short chain dehydrogenase/reductase family 39U member 1)
- SEMA4G (semaphorin 4G)
- SERINC5 (serine incorporator 5)
- SH3BP5 (SH3 domain binding protein 5)
- SHANK2 (SH3 and multiple ankyrin repeat domains 2)
- SIRT5 (sirtuin 5)
- SLC1A1 (solute carrier family 1 member 1)
- SLC25A26 (solute carrier family 25 member 26)
- SLC39A4 (solute carrier family 39 member 4)
- SLC9A1 (solute carrier family 9 member A1)
- SMYD4 (SET and MYND domain containing 4)
- SPIRE1 (spire type actin nucleation factor 1)
- SQSTM1 (sequestosome 1)
- SRXN1 (sulfiredoxin 1)
- STXBP6 (syntaxin binding protein 6)
- SYDE1 (synapse defective Rho GTPase activating protein 1)
- TBC1D32 (TBC1 domain family member 32)
- TCEA2 (transcription elongation factor A2)
- TDRKH (tudor and KH domain containing)
- THNSL1 (threonine synthase like 1)
- TIGD5 (tigger transposable element derived 5)
- TIMP3 (TIMP metallopeptidase inhibitor 3)
- TMEM120A (transmembrane protein 120A)
- TMEM184A (transmembrane protein 184A)
- TMEM219 (transmembrane protein 219)
- TMEM41B (transmembrane protein 41B)
- TMEM59 (transmembrane protein 59)
- TMOD2 (tropomodulin 2)
- TMSB10 (thymosin beta 10)
- TNFAIP1 (TNF alpha induced protein 1)
- TNFRSF10D (TNF receptor superfamily member 10d)
- TNFSF9 (TNF superfamily member 9)
- TRAPPC6A (trafficking protein particle complex subunit 6A)
- TTLL5 (tubulin tyrosine ligase like 5)
- UNKL (unk like zinc finger)
- UQCRB (ubiquinol-cytochrome c reductase binding protein)
- ZBED2 (zinc finger BED-type containing 2)
- ZBTB44 (zinc finger and BTB domain containing 44)
- ZDHHC12 (zDHHC palmitoyltransferase 12)
- ZFP1 (ZFP1 zinc finger protein)
- ZFP62 (ZFP62 zinc finger protein)
- ZNF160 (zinc finger protein 160)
- ZNF175 (zinc finger protein 175)
- ZNF341 (zinc finger protein 341)
- ZNF385B (zinc finger protein 385B)
- ZNF672 (zinc finger protein 672)
